Organism: Rattus norvegicus
Source: Enrichr library DrugMatrix
Set type: genes differentially expressed in rat or human cells and tissues after a compound
Resource: https://ntp.niehs.nih.gov/drugmatrix/

Up-regulated or higher (304):
Mrps23, Cd74, Gpihbp1, Slc4a1ap, Echdc2, Sulf2, Coq3, Pts, Hrg, Plpp7, Ampd1, Tpp1, Gpnmb, Sik1, Wbp1l, Lgals3, Acaa2, Dhrs7c, Klhdc3, Nedd4l, Dgat2, Rere, Nudt7, Urgcp, Bpnt1,
Acadl, Ppp1r3c, Aldh6a1, Cpt1b, Cs, Selenop, Tor1aip1, Nptxr, Got2, Napa, Ndufb11, Uqcrc2, Ypel3, Tmem126a, Acadvl, Cdadc1, Uckl1, Klf15, Dlat, Csrp3, Ppm1a, Cox7b, Pfkm, Tspan8, Phlda3,
Scn1b, Atp5pb, Ttn, Psme4, Prxl2b, Etfb, Ctsf, Chst10, Tst, Sln, Nnt, Psmb7, Wbp2, Jup, Bpgm, Timm8a1, Ldhal1, Tmem38b, Sult1a1, Glod5, Myot, Osbpl9, Hnrnpa1, Echs1, Fkbp5,
Auh, Ptp4a3, Phb2, Ndufs2, Asb8, Cpt2, Arf5, Ece1, Atp5mc2, Cdkn1a, Ubl4a, Idh3g, Gpcpd1, Inhbe, Nol3, Fhl1, Retreg1, Pdp1, Prdx2, Araf, Gadd45a, Tmod4, Chac1, Rangrf, Zdhhc4,
Pgp, S100a4, Slpi, Sert1, Gfm1, Pcca, Hectd1, Mtus1, Vamp5, Pgm1, Maf1, Mat2b, Gem, Grpel1, Atp5f1c, Coq10a, Tob2, Macrod1, Stard7, Ddit4l, Cox8b, Ppp1cb, Diaph1, Scnm1, Mims1,
Bag6, Acsl1, Pfkfb1, Tmt1a, Acsl4, Coa5, Zfp541, Bckdk, Qki, Sar1b, Bsg, Odc1, Immt, C20h6orf136, Klc2, Hadhb, Crat, Cd1d1, Phkg1, Ndufa10l1, Cidea, Samm50, H1f0, Ldhb, Ndufb10,
Pdk2, Eci3, Myl3, Sh2b2, Vps51, Zfx, Hadh, Atp1a3, Pnpla2, Il15, Ucp3, Tcea3, Msrb1, Gabarap, Mcee, Gda, Tprg1l, Clpx, Mllt6, Rpsa, Tmem82, Gnpat, Ramp1, Kmt2b, Ctsd,
Cisd1, Snn, Eif2s1, Apoe, Nr0b2, RT1-Da, Npm1, Pgk1, Acat1, Vezf1, Dnajc15, Rfx7, Kcnt1, Dnajb6, Tmem256, Rai14, Acads, Depp1, Ndufa5, Ppif, Bzw2, Kgd4, Mtch2, Zfp36, Arrdc2,
Ackr3, Ndufs7, Net1, Ppp2r1b, Myl11, Atp5mc1, Clic5, Prps1, Usp2, Mrpl28, Tgoln2, Tns1, Cebpd, Fh, Per1, Isca1, Pgm2l1, Fuom, Tnni2, Pdk4, Acad8, Psmd2, Slc25a3, Mfn2, Slc12a2,
Pecr, Popdc2, Lias, Dhrs11, Ppargc1a, Pkig, Decr1, Msl2, Cyp4b1, Sod2, Ndufaf8, Srsf5, Ppp2ca, Atp5f1d, Sorbs1, Slc2a4, Smad5, Glul, Tmem65, Ccng1, Ybx3, Acacb, Ddx6, Lyplal1, Ube2b,
Tmem38a, Slc48a1, Urod, Klf9, Vdac2, G0s2, LOC120101643, Sdhb, Cmss1, Med25, Sesn1, Suclg1, Epb41l5, Aqp4, Six1, Oas1k, Ivd, Apoo, Churc1, Cpd, Acadm, Txnip, Actn3, Slc25a30, Trak2,
Pcmtd2, Cox7a2l, Ckm, Egln1, Rmnd5a, Isoc2b, Slc25a20, Chchd3, Eif4ebp1, Sdhd, Slc25a25, Hmga2, Ibsp, Snx3, Cd36, Atg101, Trim63, Myf6, Iqsec2, Emc3, Cox6a2, Mrpl14, Oxa1l, Ybx1, Actn2,
Ttc1, Psma1, Atp5po, Mrpl9

Down-regulated or lower (295):
Gpx8, Agl, Serbp1, Ccn3, Trak1, Akr1a1, Kmt5c, Apln, Emc6, Rbis, Ssr2, Spop, Col1a1, Trim35, Dusp3, Rpl23, Arl6ip5, Marcks, Rtn2, Degs1, Col6a3, Snw1, Ywhag, Rab11fip5, Itgbl1,
Hmgn3, Ubr7, Wdr83os, Slc25a4, Psmc1, Rps3a, Lamp1, Gnb1, Tfrc, Cav1, Btf3, Csrp1, Bzw1, Pitpnb, Acta1, Mrps35, Arl1, Rnf7, Rpl10a, Trappc2, Rps5, Dstn, Timp2, LOC690109, S100a16,
Spcs3, Col6a1, Dus1l, Lrp1, Gadd45gip1, Rps20, Abtb1, Pxmp4, Hmgn1, Obscn, Rps6, Npc2, Rnase4, Col4a1, Psma5, Kansl2, Csde1, Bag3, Eif5, Klc1, Ldha, Sub1, Col14a1, Cfl1, Stbd1,
Itgb1bp2, Cdkn1c, Mfap5, Tubb5, Eef1b2, Rpl21, Eln, Rpl6, Ppp2cb, Tspan3, Mypn, Tnfsf12, Wdr1, Marchf6, Anxa1, Atp5mc3, Trim72, Ltbp4, Col4a5, Cryab, Btbd1, Tubb4b, Selenow, Cnn1, Stau2,
Nrep, Fcna, Ndufb8, Ntmt1, Tigar, Fam120a, Tardbp, Smarcd3, Uso1, Rps11, Sparc, Lgals1, Ndufa3, Kat2b, Wls, Dyrk2, Tbca, Tpm2, Stac3, Emc10, Psma2, Sncg, Tppp3, Bri3, Wsb2,
Rps15, Atp1b3, Hspa5, Cav3, Pgam1, Hhatl, Hacd1, Nptn, Cdh13, Myadm, Fbxo9, Uqcrh, Stradb, Mylk2, Selenof, Rnf10, Kcna2, Arid2, Tceal8, Flna, Klhl5, Nek7, Sfrp2, Abi3bp, Fos,
Tpm4, Uba2, Ccdc80, Mss51, Cyp51, Rpl32, Arf4, RGD1561181, Hsbp1, Fmod, RGD1563521, Rps17, Itgb1, Igfbp5, Dnajc8, Tceal9, Cdc50a, Calm3, Popdc1, Mrpl18, Stat3, Retsat, Tmem11, Dcn, Ralbp1,
Stmn1, Palm2akap2, Eef1g, Hspb6, Cavin3, Mustn1, Postn, Ldb3, Mpc1, Fitm1, Fth1, Tagln2, Timm10, Sgcb, Mdh2, Dynll1, Casq1, Mrpl27, Tnc, Tnfrsf12a, Klhl41, Mybpc2, Hopx, Cycs, Rpl12,
Tmed9, Ankrd10, Pfdn1, Camk2b, Babam2, Rcn3, Smpd1, Pcolce, Gpc1, Rpl35a, Ccdc47, Tacr1, Tbx1, Fndc1, Tpm1, Ppp3r1, Nid2, Rpl29, Grhpr, Mrps28, Cltc, C1qc, Lsm14a, Ugp2, Hspa8,
Slc25a36, Tmcc2, Hnrnpm, Fam98a, Rpl39, Cnn3, Hrc, Itm2c, Ptpn11, Rnpep, Snrpel1, Dab2ip, Myh11, Dlgap4, Tagln, Cstb, Smim7, Nfib, Serpinh1, Chordc1, Mllt3, RGD1565157, Calm2, Pccb, Kdelr2,
Park7, Rarres2, Nme2, Igfbp6, Lamtor2, Vdac3, Laptm4b, Xirp1, Phospho1, Col5a1, Kmt5a, Pmp22, Tmed7, Tjap1, Hbs1l, Thap12, Mapk6, Rbm8a, Thbs4, Hikeshi, Scoc, Lhfpl6, Mrfap1, Ostf1, Rps19,
Acta2, Rpl10, Vash2, Amfr, Mybpc1, Rps8, Nexn, Ola1, Cacna2d1, Sh3bgr, Ca3, Cavin1, Mybph, Thap3, Vim, Mgp, LOC685883, Uqcc2, Anxa5, Ran

Gene set: Lovastatin-1500 mg/kg in Corn Oil-Rat-Skeletal muscle-3d
